Organism: Homo sapiens
Source: Harmonizome dataset CMAP Signatures of Differentially Expressed Genes for Small Molecules
Set type: small molecule perturbation
Association: gene-small molecule associations by differential expression of gene following small molecule perturbation
Measurement: gene expression by microarray

Increased expression (100):
- NUBP2 (NUBP iron-sulfur cluster assembly factor 2, cytosolic)
- HMMR (hyaluronan mediated motility receptor)
- RIPOR1 (RHO family interacting cell polarization regulator 1)
- ZNF410 (zinc finger protein 410)
- NUDT2 (nudix hydrolase 2)
- ZMYM2 (zinc finger MYM-type containing 2)
- SUMO1 (small ubiquitin like modifier 1)
- MUC5AC (mucin 5AC, oligomeric mucus/gel-forming)
- IGF1R (insulin like growth factor 1 receptor)
- TMBIM1 (transmembrane BAX inhibitor motif containing 1)
- PKP4 (plakophilin 4)
- GRK5 (G protein-coupled receptor kinase 5)
- ICA1 (islet cell autoantigen 1)
- ENOX2 (ecto-NOX disulfide-thiol exchanger 2)
- RBM47 (RNA binding motif protein 47)
- TMEM38B (transmembrane protein 38B)
- GSAP (gamma-secretase activating protein)
- RASGRP2 (RAS guanyl releasing protein 2)
- KIF20B (kinesin family member 20B)
- YIPF6 (Yip1 domain family member 6)
- PRMT2 (protein arginine methyltransferase 2)
- SNHG20 (small nucleolar RNA host gene 20)
- ATP2C1 (ATPase secretory pathway Ca2+ transporting 1)
- PDCL (phosducin like)
- MAN1B1 (mannosidase alpha class 1B member 1)
- MTERF1 (mitochondrial transcription termination factor 1)
- CCPG1 (cell cycle progression 1)
- RECK (reversion inducing cysteine rich protein with kazal motifs)
- N4BP2L2 (NEDD4 binding protein 2 like 2)
- EHMT2 (euchromatic histone lysine methyltransferase 2)
- OVGP1 (oviductal glycoprotein 1)
- CNTNAP1 (contactin associated protein 1)
- FAM53B (family with sequence similarity 53 member B)
- NEIL3 (nei like DNA glycosylase 3)
- HOOK2 (hook microtubule tethering protein 2)
- ARAP2 (ArfGAP with RhoGAP domain, ankyrin repeat and PH domain 2)
- DUSP2 (dual specificity phosphatase 2)
- IL2RB (interleukin 2 receptor subunit beta)
- SCYL3 (SCY1 like pseudokinase 3)
- POLR2A (RNA polymerase II subunit A)
- GTPBP4 (GTP binding protein 4)
- CETN1 (centrin 1)
- USP12 (ubiquitin specific peptidase 12)
- TCF7L2 (transcription factor 7 like 2)
- MTHFD2L (methylenetetrahydrofolate dehydrogenase (NADP+ dependent) 2 like)
- LENEP (lens epithelial protein)
- IVD (isovaleryl-CoA dehydrogenase)
- GFOD2 (Gfo/Idh/MocA-like oxidoreductase domain containing 2)
- MUTYH (mutY DNA glycosylase)
- ACOT7 (acyl-CoA thioesterase 7)
- NDST1 (N-deacetylase and N-sulfotransferase 1)
- CTSZ (cathepsin Z)
- MST1 (macrophage stimulating 1)
- ZNF267 (zinc finger protein 267)
- MPHOSPH9 (M-phase phosphoprotein 9)
- EGLN1 (egl-9 family hypoxia inducible factor 1)
- HIRA (histone cell cycle regulator)
- N4BP1 (NEDD4 binding protein 1)
- MTAP (methylthioadenosine phosphorylase)
- RAB7A (RAB7A, member RAS oncogene family)
- HIVEP3 (HIVEP zinc finger 3)
- FBXW11 (F-box and WD repeat domain containing 11)
- ARNT (aryl hydrocarbon receptor nuclear translocator)
- ATM (ATM serine/threonine kinase)
- SLC25A44 (solute carrier family 25 member 44)
- IGSF6 (immunoglobulin superfamily member 6)
- CLP1 (cleavage factor polyribonucleotide kinase subunit 1)
- MAGED2 (MAGE family member D2)
- CENPT (centromere protein T)
- MX1 (MX dynamin like GTPase 1)
- GIT2 (GIT ArfGAP 2)
- RABGGTB (Rab geranylgeranyltransferase subunit beta)
- PIK3CB (phosphatidylinositol-4,5-bisphosphate 3-kinase catalytic subunit beta)
- PAQR3 (progestin and adipoQ receptor family member 3)
- DERL2 (derlin 2)
- KCNS1 (potassium voltage-gated channel modifier subfamily S member 1)
- ASIC1 (acid sensing ion channel subunit 1)
- SMPDL3A (sphingomyelin phosphodiesterase acid like 3A)
- RPL38 (ribosomal protein L38)
- CYP2D6 (cytochrome P450 family 2 subfamily D member 6 (gene/pseudogene))
- VEZF1 (vascular endothelial zinc finger 1)
- RDH11 (retinol dehydrogenase 11)
- AKT3 (AKT serine/threonine kinase 3)
- NCOA3 (nuclear receptor coactivator 3)
- LRCH4 (leucine rich repeats and calponin homology domain containing 4)
- DNAJC3 (DnaJ heat shock protein family (Hsp40) member C3)
- PVR (PVR cell adhesion molecule)
- VDAC3 (voltage dependent anion channel 3)
- SMAD6 (SMAD family member 6)
- ACAA2 (acetyl-CoA acyltransferase 2)
- DGCR8 (DGCR8 microprocessor complex subunit)
- SECISBP2L (SECIS binding protein 2 like)
- QTRT1 (queuine tRNA-ribosyltransferase catalytic subunit 1)
- KAT2B (lysine acetyltransferase 2B)
- TRIM14 (tripartite motif containing 14)
- NAA35 (N-alpha-acetyltransferase 35, NatC auxiliary subunit)
- CYB561 (cytochrome b561)
- MINDY3 (MINDY lysine 48 deubiquitinase 3)
- NPM3 (nucleophosmin/nucleoplasmin 3)
- BBIP1 (BBSome interacting protein 1)

Decreased expression (98):
INTS11, NDRG1, TFAP4, ZNF671, ZNF721, PAFAH1B3, ORAI3, WNT10B, TRAC, BLVRB, CHST5, CLPB, MTHFS, ALDH3B1, MPST, SLC25A12, CCL2, ZNRD2, ACIN1, ABHD18, NVL, RAB4B, ZNF223, IGFLR1, PITPNM1,
MINDY1, ACO1, INO80D, DAO, SUZ12P1, ITM2C, PHACTR4, TRMT1L, CD151, TRMT2B, LONRF3, MAN2B2, CDKN1A, DSN1, PRR14L, MRM1, NCKAP1L, PCSK7, PCNX4, PRPF38B, ARID4A, CATSPERZ, CEP170B, KIZ, ZNF443,
ITFG1, WDR91, LRRC37A3, VPS39, H2AC25, TM7SF2, SFMBT1, RBBP5, UBQLN4, FAM168B, MCC, DIP2A, SPRING1, DGCR11, STK25, GPNMB, SCN10A, PPM1G, FBXW4, MTMR11, ARHGAP4, UNC93B1, SEC24C, PMVK, PRRG4,
UBP1, TRAPPC14, ZSCAN9, TMED1, ZNF430, NABP2, FGF4, APH1B, SLC50A1, DDX31, ECSIT, RPL23AP32, IMP3, APBB3, DNAJC7, KRI1, EDC4, MYO9A, MPP3, CAPG, GTF3C5, STYXL1, RANBP10

Gene list: sulfaguanidine-1995
